Gene list: CPC016 NPC 24H-spironolactone-10.0
Species: Homo sapiens
Database: Enrichr library LINCS L1000 Chem Pert
Set type: genes differentially expressed after treatment with a drug or compound
Resource: https://clue.io/

Up-regulated or higher (117):
ABR, ACD, ADM, AKAP8, AKR1B1, AKR1C3, ALDH9A1, ALDOA, APEH, APMAP, ARHGAP28, ARHGAP35, ASGR2, ATF2, ATG4A, AVEN, BCLAF1, CALU, CAPN10, CCDC30, CD163, CDC14A, CDC40, CDH6, CHRNA4,
CHRNG, CLEC1B, CORO1A, CYP51A1, DDR2, DLEC1, DYNC1LI2, EN1, ETS1, FBLN1, FKSG49, FOXO3, GAPDH, GORASP2, GTSE1, H2BC8, HAX1, HLTF, HMOX1, HNRNPA3, HNRNPAB, IL17RC, INF2, ISG20, ITCH,
ITGB3BP, ITSN2, JMJD7, JPT2, JUN, KDM6A, KLK10, KPNB1, KRT31, KRT33A, LAX1, LIMCH1, MAP2K2, MAU2, MEAK7, MEIS3P1, MSX1, MT1G, MTMR7, MYCBP2, NBR1, NCR3, NOX4, NPHS1, NPHS2,
NR0B2, NR4A2, NTS, NUP98, PCLAF, PDE4DIP, PIGB, PIGF, PKLR, PLEKHH3, PLXNB2, POU4F3, PPP1R7, PRDM2, PRDM4, PROM1, PSD4, PSG1, PSME4, PTGER3, PTMA, PUM3, RASGRP2, REEP5, SCYL3,
SH3BP5, SHTN1, SIGLEC8, SNHG32, ST8SIA3, TADA3, TCF3, THAP9, TJAP1, TMEM230, TRAM2, TXNRD1, XRCC4, YIPF1, ZNF329, ZNF365, ZNF646

Down-regulated or lower (51):
ACTL8 ACVR2B AKR1C1 ALPG ANGPT2 AQP1 ARHGAP22 ASS1 ATG12 ATXN7L1 BBX BET1 BNC2 CAND1 CAND2 CAPNS1 CAPRIN1 CDC42BPA CDC5L CIB2 CLTB CPSF4 CRB1 DHRS2 DNAH3
DNAJB2 EDAR EHD1 ESRP2 FAS FOXG1 GABBR1 GLOD4 GRB14 GYG2 H4C4 HAVCR1 HRK ILRUN KLHDC2 ODAD2 PLEKHM1 SGCB WDTC1 ZNF783 ZNF787 ZNF79 ZNF862 ZNHIT2 ZNHIT3
ZNHIT6
